CPC017 MCF7 6H-aloisine-10.0
Homo sapiens, Enrichr library LINCS L1000 Chem Pert

Set type: genes differentially expressed after treatment with a drug or compound
Resource: https://clue.io/

Up-regulated or higher (30):
- ABCC5 (ATP binding cassette subfamily C member 5)
- ANKRA2 (ankyrin repeat family A member 2)
- ATP1B1 (ATPase Na+/K+ transporting subunit beta 1)
- ATP2B3 (ATPase plasma membrane Ca2+ transporting 3)
- BAG3 (BAG cochaperone 3)
- C2CD2L (C2CD2 like)
- COPS7B (COP9 signalosome subunit 7B)
- COX7C (cytochrome c oxidase subunit 7C)
- CYLD (CYLD lysine 63 deubiquitinase)
- DIMT1 (DIM1 rRNA methyltransferase and ribosome maturation factor)
- DPT (dermatopontin)
- DVL1 (dishevelled segment polarity protein 1)
- HIC2 (HIC ZBTB transcriptional repressor 2)
- ITCH (itchy E3 ubiquitin protein ligase)
- ITGB1BP1 (integrin subunit beta 1 binding protein 1)
- JPT2 (Jupiter microtubule associated homolog 2)
- KIRREL1 (kirre like nephrin family adhesion molecule 1)
- KLF9 (KLF transcription factor 9)
- NCAPD2 (non-SMC condensin I complex subunit D2)
- NEU2 (neuraminidase 2)
- NPHP4 (nephrocystin 4)
- PATJ (PATJ crumbs cell polarity complex component)
- PDLIM4 (PDZ and LIM domain 4)
- PTPRJ (protein tyrosine phosphatase receptor type J)
- QKI (QKI, KH domain containing RNA binding)
- RALBP1 (ralA binding protein 1)
- SEC63 (SEC63 protein translocation regulator)
- TCP10L3 (t-complex 10 like 3 (pseudogene))
- ULK2 (unc-51 like autophagy activating kinase 2)
- WSB1 (WD repeat and SOCS box containing 1)

Down-regulated or lower (37):
ABCC8, ABHD5, ACTL7A, ADAM20, ADGRV1, AMZ2, ANK2, ANKRD36BP2, AOAH, APEH, ARHGAP25, ARHGAP28, ASGR2, ATP6V1D, ATP9B, ATXN7L1, BCAT2, CA12, CD44, CMPK1, CPNE3, CYP3A43, DDR1, DDR2, DENR,
DPF2, FAM163A, GATA3, GFER, GLP2R, GRB10, GTF2E2, NOTCH1, PLXND1, PTPRF, WNT6, ZMIZ1
